Organism: Homo sapiens
Source: Enrichr library LINCS L1000 Chem Pert
Set type: genes differentially expressed after treatment with a drug or compound
Resource: https://clue.io/

Up-regulated or higher (81):
ABI2, C11orf58, DNAJC9, DLGAP4, GNS, DSG2, EPPK1, ADH5, CA12, ACP1, ARHGAP28, CDC25B, ETS2, COPS7B, ALDOA, GLS, CETN1, ACSF2, LAP3, CLCN7, CDC20, BLTP1, COPS8, HUS1, NOTCH1,
APOE, CCDC144A, BAZ2A, GMNN, CCL8, FUT9, EPRS1, JPT2, C5, ALDH9A1, CYP39A1, CLPX, LMO4, AAMDC, CFAP45, MSH6, CLTA, BATF, GTF2E2, ACBD3, GYPA, EP400, GNAS, PLS1, ABL1,
AKAP8, COL1A1, PPP2R5B, ACTB, CXCL11, DKK4, NAXD, DLGAP1, CDK2, GNB5, CLEC4A, IGHM, CHRDL1, DICER1, C6orf47, CNPY3, KBTBD2, MTCL1, CBFA2T2, TAX1BP1, PLEKHH3, SPP1, OSBPL7, XRCC4, CPNE1,
CIZ1, CLEC1B, LHX1, CLEC2B, CACYBP, CDS2

Down-regulated or lower (33):
UBE3C, APC2, BCL10, CORIN, LYRM1, EPOR, CPA2, ACAA1, CLEC4M, APBA1, FKBP4, DTX2, BMAL1, AFF1, GNAT1, ERG, AKR1C1, DMWD, COX7C, FGF2, NOS2, ABHD5, ANKEF1, DKC1, XPO7,
PAX8, DPP6, CARTPT, BCKDK, AGL, AKTIP, ADGRE3, IPO7

Set: CPC006 VCAP 6H-trifluoperazine dihydrochloride-10.0
